Organism: Homo sapiens
Source: Enrichr library LINCS L1000 Chem Pert
Set type: genes differentially expressed after treatment with a drug or compound
Resource: https://clue.io/

Up-regulated or higher (77):
ABCC3 ACOX2 ADO AGT AKR1B10 ALDH2 ALDH3A1 ALDH3A2 ALOX5AP ANKRD10 BCL6 BLVRB BST2 C1orf115 CAPG CD9 CEBPA CHI3L1 CLU CRABP2 CSTA CTNND1 CYP4B1 DAPK1 DENND2B
DHCR24 DLK1 EPHX1 FCGBP FDFT1 GAS1 GLUL GPX1 GRN H2AC6 H2BC12 HMGCS1 HNMT HPGD IGFBP2 LRBA LRIG1 LTBP3 MAN2B1 MAOB MB ME1 MSMO1 NEU1 ORAI3
P4HTM PDE4B PEX11A PGD PGGHG PRKCD PRUNE1 PRUNE2 RAP1GAP RBM47 RGS1 RNASE1 RPS4Y1 SELENBP1 SELENOP SERPINB4 SERPINB9 SPRY1 STAB1 TM7SF2 TMT1A TPP1 TSC22D3 TSKU TST
TXNIP ZNF189

Down-regulated or lower (80):
FGFR3, ANXA3, CAV2, KLF4, FOSL1, TAGLN, SGCB, CA2, TNS3, MMP12, PTPRO, PLAGL1, DKK3, HPRT1, MIR22HG, TUFT1, ISL1, MAN1A1, THBS1, AREG, SFN, SLC7A1, F2RL1, GREM1, HSPA2,
SYNGR3, FLRT3, GOLT1B, CTNNAL1, FHL2, G0S2, LIMS1, IGFBP7, TSPYL5, LOXL2, BMP2, DLC1, LAMC2, SLC43A3, ADGRG6, TPM1, ID3, ACTG2, CAV1, IL18, L1CAM, IGF2BP3, SAMD4A, CAB39, MYO1B,
AXL, CD24, BZW2, CCN1, SNAI2, TUBB2A, RND3, EDN1, FAS, TSC22D2, GSTM3, PFKP, ADM, WIF1, SERPINB5, NUAK1, GPRC5A, SST, PRSS23, CYP27B1, CADM1, TAF1D, CEMIP2, MYL9, ID1,
E2F2, INA, FHL1, TLCD3A, ARL4C

Gene set: LJP005 BT20 24H-WH-4-025-3.33
